CPC006 HA1E 6H-BRD-K19295594-11.1
Homo sapiens, Enrichr library LINCS L1000 Chem Pert

Set type: genes differentially expressed after treatment with a drug or compound
Resource: https://clue.io/

Up-regulated or higher (84):
TIMCC, GABRP, RFX5, CPD, JUN, DCLK1, CEP76, GADD45B, CTF1, TBXA2R, C11orf71, CCDC59, EPOR, CD40, PRCP, PPP1R14B, CASC3, RAP1GAP, MKNK1, UBE2C, AASS, PHKA1, FAM135A, C2CD5, CYP51A1,
GYS1, ASMTL, ABCA4, AP2S1, UBQLN2, TSKU, PLCE1, GTF2H3, APOOL, CACNA1G, FBXW10B, MIR9-1HG, BRAP, JPT2, FAIM, CDC42EP1, ATP11A, PTN, C5, ABCC6, CCL25, AP3S2, DMWD, APC2, NKAPD1,
SNCA, RBM15B, SMNDC1, BIRC2, ERAL1, CYP2W1, CBLL1, C19orf53, SPATA6, MBNL2, AMACR, BCLAF1, ASRGL1, SIRT3, SLC14A2, KIF5C, TRIM13, GRID2, IFT122, ADH5, GRN, COPZ2, PAX4, ADCY2, FLJ42627,
MNAT1, ARHGEF3, PDGFRA, DCK, FBXL12, HSD17B11, ARIH1, APBA1, ZC3H7B

Down-regulated or lower (41):
- AMDHD2 (amidohydrolase domain containing 2)
- ANAPC5 (anaphase promoting complex subunit 5)
- ARPC5 (actin related protein 2/3 complex subunit 5)
- CCL5 (C-C motif chemokine ligand 5)
- CDC42 (cell division cycle 42)
- CNIH1 (cornichon family member 1)
- COL2A1 (collagen type II alpha 1 chain)
- COX7A2 (cytochrome c oxidase subunit 7A2)
- COX7B (cytochrome c oxidase subunit 7B)
- DDR1 (discoidin domain receptor tyrosine kinase 1)
- EGFR (epidermal growth factor receptor)
- EHMT1 (euchromatic histone lysine methyltransferase 1)
- ESRRA (estrogen related receptor alpha)
- FAM131B (family with sequence similarity 131 member B)
- FCMR (Fc mu receptor)
- HFE (homeostatic iron regulator)
- HROB (homologous recombination factor with OB-fold)
- IARS2 (isoleucyl-tRNA synthetase 2, mitochondrial)
- IQCH (IQ motif containing H)
- L1CAM (L1 cell adhesion molecule)
- MAPKAPK2 (MAPK activated protein kinase 2)
- MELK (maternal embryonic leucine zipper kinase)
- MYL9 (myosin light chain 9)
- NUS1P3 (NUS1 pseudogene 3)
- PGRMC1 (progesterone receptor membrane component 1)
- PPIB (peptidylprolyl isomerase B)
- PPIC (peptidylprolyl isomerase C)
- PPID (peptidylprolyl isomerase D)
- PSMD9 (proteasome 26S subunit, non-ATPase 9)
- PTPN13 (protein tyrosine phosphatase non-receptor type 13)
- RECK (reversion inducing cysteine rich protein with kazal motifs)
- SEC61A2 (SEC61 translocon subunit alpha 2)
- SNTB2 (syntrophin beta 2)
- STAT5B (signal transducer and activator of transcription 5B)
- TMA16 (translation machinery associated 16 homolog)
- TP53BP1 (tumor protein p53 binding protein 1)
- ZFAND5 (zinc finger AN1-type containing 5)
- ZNF862 (zinc finger protein 862)
- ZSCAN18 (zinc finger and SCAN domain containing 18)
- ZSCAN2 (zinc finger and SCAN domain containing 2)
- ZWILCH (zwilch kinetochore protein)
